Gene set: Lungs H5N1 Avian Viruses GSE100522 1
Species: Mus musculus
Database: Enrichr library RNAseq Automatic GEO Signatures Mouse
Study: GSE100522
Set type: genes differentially expressed between conditions of a GEO RNA-seq study

Up-regulated or higher (250):
Cdc42ep4, Gm3373, Anks1b, H2-T23, Ddi2, Fbxw17, Nwd2, Acsm4, Bst2, Phf11, Map3k8, Hspa1a, Gpr33, Rnasel, Irf7, Khdc3, Siglec1, Gm13378, Mitd1, Ifi27l2a, H2-T24, Nlrp12, Gbp7, Uba7, Dll1,
Pold1, Hmmr, Ly6e, Ccl6, Oasl2, Nampt, Epha2, Tcirg1, Sp100, Rgcc, Sla, Shisa5, Rnf31, Sphk1, Cry1, Gm9970, 9130008F23Rik, Nrm, Ddx60, Dtx3l, Jade2, Slfn3, Ly6a, Bglap3, Cldnd2,
Lypd8, Retnlg, Lyve1, Pfkfb4, Pml, Dnmt3c, Gdf1, Lgals9, Zc3hav1, Ifi44, Gm43802, Gngt2, Ifit3b, Phf11d, Tgtp2, Gbp3, Gpr146, Agrn, Gm10420, Gm45140, Apol9a, Zfp809, H3f3c, Rtf2, Maff,
Irf9, Frem3, Gpnmb, Dnajb1, Gm12185, Dhx58, Mafk, Ifi35, Stat1, Iigp1, Tmem140, Tent4a, Ube2l6, Arrdc2, Sp110-ps1, Qsox1, Csrnp1, Plekhf2, A930002H24Rik, BC023105, BC100530, Noxa1, Gm5431, Ifit3, Chrnb2,
Ifitm3, Plaur, Tgtp1, Mx1, Sema4c, Tcstv2b, Sertad1, Asb13, Stat2, Gm8237, Abi3, Gm19244, Ifih1, Npc2, Tdrd7, F7, Tiparp, Rnf114, Rassf1, Slc10a6, Apol7e, Ms4a8a, Apol7a, Fga, Ddx24,
Irgm2, Carhsp1, Mbd1, Gm14494, Trafd1, Ggt5, Lgals3bp, Tinagl1, Helz2, Parp14, Irgm1, Socs2, AW011738, Gm3248, Bcl2l1, Atp10d, Sesn2, Fam24a, Cyp20a1, Gm4617, Insl3, AI607873, Sftpd, Fkbp14, Atxn7l3,
Prr15l, Gm7008, Gm10693, Adamts15, Gm4332, Fkbp5, Tspan4, Rab27a, Rtp4, Isg15, Fbxo39, Eif2ak2, Xaf1, Trim34a, Ptgs1, Tmem252, Scarb2, Gm6548, Znfx1, Gm6451, Cdkn1a, Enpp4, Gm20796, Spats2l, H2-T25,
Wee1, Stard5, Hap1, Ifit1, Per2, Hoxb7, Tor3a, Gm26965, Ccnd3, Ly75, Ifrd1, Rnf213, Igtp, Gpr179, Rsad2, Klf10, Cyb561, Ctsh, Tagln2, Adap2, Gm15433, Tpst2, Ddit4, Cmpk2, Ly6c1,
Dcp2, Stard3, Inpp5d, Xdh, Arhgef37, Sema7a, Zfp791, Usp18, Cdc6, Trim34b, Apol9b, RP24-243J4.5, Trim12c, Parp9, Ccl22, Vstm4, Apod, AA986860, 4930486L24Rik, Slfn8, Parp12, Mcm10, Trim30a, Mx2, Rigi,
Trim21, Timeless, Serpinb6b, H2bc11, Gm12573, Ogfr, Ifit2, Slc31a2, Gm5970, Spsb1, Trim56, Shfl, Cmtr1, Herc6, Parp10, A4galt, Gbp6, Samd9l, Tlnrd1, Trim25, Oas1b, Adar, Gm18301, Tlr8, Fau

Down-regulated or lower (250):
Wdr27, Lrrc74b, Cfap61, Gm44922, Tsga10, Gm15036, Aknad1, Cadm2, Gm15599, Rfx3, Zmat1, Gm2163, Unc45b, Dsg2, Igsf10, Ar, Acsf2, Spon2, Atp1b2, Tekt3, Ccdc30, Me3, Pcdhb8, Elavl2, Pclo,
Scrg1, Srgap3, Phtf2, Ssxb16, Emcn, Cfap251, Clmn, Gad1, GM10719, Gm13303, Zfp804b, 1700028K03Rik, Marchf10, mt-Nd1, Cd5l, Lhfpl4, mt-Atp6, Nr1d1, Gm29397, Asb14, Wif1, Gm2381, Gm13406, Rpl14-ps1, Gm13081,
Gm5766, Tlcd3b, Slc14a2, Sycp3, Or6o1-ps1, Mycn, Zfp987, Cfap54, Oxtr, Rims2, Pde1c, Rpgrip1l, Sdk1, Igkv14-126, Gm3962, Gm43384, Rims4, Pik3c2g, Col6a5, GM21967, Gm12539, Slc16a14, A830018L16Rik, Khdc1b, Mccc1,
Mfap4, Cers1, Gstm7, Apol7b, Ccdc150, Mpo, Tmem184c, Rpl31-ps9, F5, Cttnbp2, Nkain3, Faxc, Clip3, 4930529C04Rik, B3galt2, Ccdc87, Extl1, Gm16546, Tekt2, Cacna2d2, Cacna1e, Fmn2, Sncaip, Ugt1a5, Gm34139,
Dzank1, RP23-145I16.3, Cep128, Agbl4, Cphx1, Sacs, Usp28, GM10800, Gm14049, Acta1, Sox4, Cdh2, Pank1, Fgf14, Adhfe1, 2210408I21Rik, Arhgap20, mt-Nd2, Slc22a3, Stox2, Ppp1r3c, mt-Atp8, Tox3, Glra4, Fyb2,
Slc5a3, Prss3b, Dcdc2a, Zfp703, Rbp7, Iqsec2, Esrrg, mt-Nd4, Mapk10, mt-Nd4l, Sox6, Or6s1, Lrrn1, Dmac2l, Adgrg4, Cacna1d, Gxylt2, Zfp667, Gm5884, Pkia, Hapln1, Ces1f, GM10964, Wfdc16, Fam13c,
Sox9, Fam181b, Gm10288, Bkgd, Gm4374, Inca1, Fggy, Fahd1, Pgr, Cpa3, Igkv2-109, Tbx15, Serf1, Sv2c, Cdc14b, Kcnu1, Gm38261, Plekha6, Septin14, Sobp, Pcdh19, Epha4, Hoxd9, Ighv1-18, Nxpe2,
Ntng1, Tub, Gm28661, Wdr20rt, Galnt17, Gm15988, Spaca1, GM21897, Gm9843, Frem2, Chil5, Spata18, Ppargc1a, Strbp, Ypel2, Gm13288, Ift80, mt-Nd5, Caps2, Uox, Ppm1e, Fndc1, Dnah6, Ntrk2, Rgs7,
Alox12, Lpp, Gm17981, Pcdhgb7, Lrtm1, Gm15921, Snurf, Gm18821, Foxa1, Ptpn20, Lin7a, Hlx, Ahcyl1, Pcdh15, Pcca, Dnaaf6, Itprid1, Igkv1-88, Tgm3, Nudt7, Scn4a, Ntrk3, Igkv3-10, mt-Cytb, Trmt9b,
Dpp6, Cfap77, Tdrd9, Ahr, Nhsl1, Efna5, mt-Nd6, Pabpc4l, Rab11b-ps2, Cep112, RP24-77E13.10, Hydin, Prkaa2, Ighj2, Pou2af2, Gm18325, Ptbp2, Gm26983, Gm17213, Smim10l2a, Tbc1d4, Lrrc75b, Elavl4, Setbp1, Treml1
